Organism: Homo sapiens
Source: Enrichr library LINCS L1000 Chem Pert
Set type: genes differentially expressed after treatment with a drug or compound
Resource: https://clue.io/

Up-regulated or higher (57):
ANKRD10, BHLHE41, BRD8, CBLB, CRYM, CXCL14, CYP26B1, DDX11, FAM13A, FNBP4, GCC2, GDF15, GMDS, GOLGA8A, GOLGA8B, GPER1, GPM6B, H2AC6, H2AC8, H2BC8, HMOX1, HSPA6, IFRD1, IGF2BP3, JUN,
KDM3A, KHDC4, KIF14, LOC100499177, LOC399491, MATN2, NEAT1, NPIPA1, NPY, OFD1, OLFM1, PILRB, PKD1P1, PLCG2, PTN, SAT1, SLC17A7, SLC1A1, SLC38A1, SLCO4A1, SOX4, STX1A, SULT1C2, SYT1, TAF1D,
TBC1D31, TFF1, TMEM131, VNN1, WASHC4, ZNF292, ZNF451

Down-regulated or lower (74):
EMP1, PCDH7, TACSTD2, RAD51C, SQLE, TPM4, TUSC3, DDIT4, PDZD2, FXYD3, CNN3, CADM1, THBD, PI3, HSPA1A, ALCAM, APOC1, DEFB1, COL3A1, CA2, RRS1, GNA11, MEIS2, CCL2, IFITM1,
SLPI, DLC1, BTG3, SPOCK2, DHCR24, NID1, KRT6B, SLC6A14, EDN1, S100A8, CAMK2N1, INPP5A, DUSP14, MAT2A, YWHAB, CD93, ALDH1A3, IL1RN, SERPINB2, KRT6A, LDLR, PON2, KRT19, CYP4B1, GPX2,
NXT1, CYB5A, CALB1, CAV2, TXNRD1, CDKN2C, CETN2, MEIS3P1, RGCC, F3, GSTA1, SFTPA2, FOLR1, RBP1, KLK10, CDC25A, IDI1, SPRR1B, GSTM3, SFTPB, INSIG1, CCND1, ME1, LPL

Set: LJP005 HS578T 3H-torin-2-10
